Gene list: Belinostat_LS 180
Species: Homo sapiens
Database: Harmonizome dataset Tahoe Therapeutics Tahoe 100M Perturbation Atlas
Description: Belinostat perturbation in LS 180 cell line (Tahoe Therapeutics)
Set type: drug perturbation
Association: gene-drug perturbation associations by differential expression of gene following drug perturbation
Measurement: gene expression by RNA-seq

Increased expression (100):
- FAT1 (FAT atypical cadherin 1)
- SPTBN1 (spectrin beta, non-erythrocytic 1)
- CANX (calnexin)
- CEMIP (cell migration inducing hyaluronidase 1)
- LMO7 (LIM domain 7)
- HSP90B1 (heat shock protein 90 beta family member 1)
- GFPT1 (glutamine--fructose-6-phosphate transaminase 1)
- SLC7A11 (solute carrier family 7 member 11)
- HSP90AB1 (heat shock protein 90 alpha family class B member 1)
- GOLGA4 (golgin A4)
- GPRC5A (G protein-coupled receptor class C group 5 member A)
- P4HA1 (prolyl 4-hydroxylase subunit alpha 1)
- ITGA6 (integrin subunit alpha 6)
- RNF43 (ring finger protein 43)
- HNRNPA2B1 (heterogeneous nuclear ribonucleoprotein A2/B1)
- DSPP (dentin sialophosphoprotein)
- EREG (epiregulin)
- TXNIP (thioredoxin interacting protein)
- KIF5B (kinesin family member 5B)
- BIRC6 (baculoviral IAP repeat containing 6)
- FAM13A (family with sequence similarity 13 member A)
- OGA (O-GlcNAcase)
- ANXA2 (annexin A2)
- DSCAM (DS cell adhesion molecule)
- ITPRID2 (ITPR interacting domain containing 2)
- P4HB (prolyl 4-hydroxylase subunit beta)
- ATXN1 (ataxin 1)
- EZR (ezrin)
- MACF1 (microtubule actin crosslinking factor 1)
- BTBD9 (BTB domain containing 9)
- SOS1 (SOS Ras/Rac guanine nucleotide exchange factor 1)
- KLF5 (KLF transcription factor 5)
- APLP2 (amyloid beta precursor like protein 2)
- ASPH (aspartate beta-hydroxylase)
- EEF1A1 (eukaryotic translation elongation factor 1 alpha 1)
- VEGFA (vascular endothelial growth factor A)
- TNFRSF10B (TNF receptor superfamily member 10b)
- MBNL2 (muscleblind like splicing regulator 2)
- ANTXR2 (ANTXR cell adhesion molecule 2)
- PCBP2 (poly(rC) binding protein 2)
- CSNK1A1 (casein kinase 1 alpha 1)
- G3BP2 (G3BP stress granule assembly factor 2)
- CEMIP2 (cell migration inducing hyaluronidase 2)
- CDH17 (cadherin 17)
- PTEN (phosphatase and tensin homolog)
- AFDN (afadin, adherens junction formation factor)
- MED13L (mediator complex subunit 13L)
- TMTC2 (transmembrane O-mannosyltransferase targeting cadherins 2)
- HDLBP (high density lipoprotein binding protein)
- BNIP3L (BCL2 interacting protein 3 like)
- NCOR1 (nuclear receptor corepressor 1)
- CADPS (calcium dependent secretion activator)
- RBPJ (recombination signal binding protein for immunoglobulin kappa J region)
- NEBL (nebulette)
- CALR (calreticulin)
- TGFBR2 (transforming growth factor beta receptor 2)
- DYNC1H1 (dynein cytoplasmic 1 heavy chain 1)
- PIGR (polymeric immunoglobulin receptor)
- TTC3 (tetratricopeptide repeat domain 3)
- ONECUT3 (one cut homeobox 3)
- ESYT2 (extended synaptotagmin 2)
- ERO1A (endoplasmic reticulum oxidoreductase 1 alpha)
- USP34 (ubiquitin specific peptidase 34)
- KDM7A (lysine demethylase 7A)
- GBE1 (1,4-alpha-glucan branching enzyme 1)
- ANKRD17 (ankyrin repeat domain 17)
- NBAS (NBAS subunit of NRZ tethering complex)
- MGAT5 (alpha-1,6-mannosylglycoprotein 6-beta-N-acetylglucosaminyltransferase)
- TBC1D5 (TBC1 domain family member 5)
- ERBIN (erbb2 interacting protein)
- ARHGEF12 (Rho guanine nucleotide exchange factor 12)
- TM9SF3 (transmembrane 9 superfamily member 3)
- GSK3B (glycogen synthase kinase 3 beta)
- NAB1 (NGFI-A binding protein 1)
- HERC4 (HECT and RLD domain containing E3 ubiquitin protein ligase 4)
- FHIP1A (FHF complex subunit HOOK interacting protein 1A)
- PPP1R15A (protein phosphatase 1 regulatory subunit 15A)
- UBE2H (ubiquitin conjugating enzyme E2 H)
- ZFAND3 (zinc finger AN1-type containing 3)
- SHB (SH2 domain containing adaptor protein B)
- EIF4B (eukaryotic translation initiation factor 4B)
- YTHDC1 (YTH N6-methyladenosine RNA binding protein C1)
- PPARG (peroxisome proliferator activated receptor gamma)
- SLC35A3 (solute carrier family 35 member A3)
- SETD5 (SET domain containing 5)
- ACBD3 (acyl-CoA binding domain containing 3)
- CTNNA1 (catenin alpha 1)
- MYH9 (myosin heavy chain 9)
- CNOT1 (CCR4-NOT transcription complex subunit 1)
- SCD (stearoyl-CoA desaturase)
- USP6NL (USP6 N-terminal like)
- CCNY (cyclin Y)
- SEC31A (SEC31 homolog A, COPII component)
- EIF4A2 (eukaryotic translation initiation factor 4A2)
- HSPA8 (heat shock protein family A (Hsp70) member 8)
- HSD17B12 (hydroxysteroid 17-beta dehydrogenase 12)
- RREB1 (ras responsive element binding protein 1)
- SPRED2 (sprouty related EVH1 domain containing 2)
- NCKAP1 (NCK associated protein 1)
- AFF1 (ALF transcription elongation factor 1)

Decreased expression (100):
- TMSB10 (thymosin beta 10)
- NPSR1 (neuropeptide S receptor 1)
- RPS6 (ribosomal protein S6)
- TPT1 (tumor protein, translationally-controlled 1)
- RPL35A (ribosomal protein L35a)
- MUC6 (mucin 6, oligomeric mucus/gel-forming (gene/pseudogene))
- HSP90AA1 (heat shock protein 90 alpha family class A member 1)
- PTMA (prothymosin alpha)
- ACTG1 (actin gamma 1)
- GAPDH (glyceraldehyde-3-phosphate dehydrogenase)
- RPS19 (ribosomal protein S19)
- MUC5AC (mucin 5AC, oligomeric mucus/gel-forming)
- MT2A (metallothionein 2A)
- RPS8 (ribosomal protein S8)
- RPL34 (ribosomal protein L34)
- POTEF (POTE ankyrin domain family member F)
- RPLP1 (ribosomal protein lateral stalk subunit P1)
- RPS24 (ribosomal protein S24)
- RPS12 (ribosomal protein S12)
- CD55 (CD55 molecule (Cromer blood group))
- HMGA1 (high mobility group AT-hook 1)
- RPL9 (ribosomal protein L9)
- RPL37A (ribosomal protein L37a)
- RPL23 (ribosomal protein L23)
- ALCAM (activated leukocyte cell adhesion molecule)
- RPS25 (ribosomal protein S25)
- TUBB4B (tubulin beta 4B class IVb)
- S100A6 (S100 calcium binding protein A6)
- FTL (ferritin light chain)
- RPLP2 (ribosomal protein lateral stalk subunit P2)
- TUBA1B (tubulin alpha 1b)
- BCAT1 (branched chain amino acid transaminase 1)
- RPL31 (ribosomal protein L31)
- SOX4 (SRY-box transcription factor 4)
- RPL32 (ribosomal protein L32)
- RPL36 (ribosomal protein L36)
- PFN1 (profilin 1)
- S100A10 (S100 calcium binding protein A10)
- LMNA (lamin A/C)
- SLC35F3 (solute carrier family 35 member F3)
- TFF1 (trefoil factor 1)
- RPS21 (ribosomal protein S21)
- RPS14 (ribosomal protein S14)
- RPS17 (ribosomal protein S17)
- IER3 (immediate early response 3)
- MUC5B (mucin 5B, oligomeric mucus/gel-forming)
- CBX3 (chromobox 3)
- HSPA5 (heat shock protein family A (Hsp70) member 5)
- RPL28 (ribosomal protein L28)
- RPS3 (ribosomal protein S3)
- RPL7A (ribosomal protein L7a)
- GREB1L (GREB1 like retinoic acid receptor coactivator)
- TFF3 (trefoil factor 3)
- PPDPF (pancreatic progenitor cell differentiation and proliferation factor)
- RPL36A (ribosomal protein L36a)
- RPL8 (ribosomal protein L8)
- ARL6IP1 (ARL6 interacting reticulophagy regulator 1)
- RPS16 (ribosomal protein S16)
- CALM1 (calmodulin 1)
- LAMA4 (laminin subunit alpha 4)
- GRIN2B (glutamate ionotropic receptor NMDA type subunit 2B)
- HMGB1 (high mobility group box 1)
- RPS4X (ribosomal protein S4 X-linked)
- RPS27A (ribosomal protein S27a)
- RACK1 (receptor for activated C kinase 1)
- YWHAB (tyrosine 3-monooxygenase/tryptophan 5-monooxygenase activation protein beta)
- VCL (vinculin)
- PSMA7 (proteasome 20S subunit alpha 7)
- RPL37 (ribosomal protein L37)
- RPS13 (ribosomal protein S13)
- RPS5 (ribosomal protein S5)
- CYB5R3 (cytochrome b5 reductase 3)
- PHLDA1 (pleckstrin homology like domain family A member 1)
- PKM (pyruvate kinase M1/2)
- RPS29 (ribosomal protein S29)
- RPS23 (ribosomal protein S23)
- ISG15 (ISG15 ubiquitin like modifier)
- AGR2 (anterior gradient 2, protein disulphide isomerase family member)
- ATP5F1B (ATP synthase F1 subunit beta)
- MT1X (metallothionein 1X)
- ZFP36L2 (ZFP36 like 2 zinc finger CCCH-type)
- RPS10 (ribosomal protein S10)
- UQCRQ (ubiquinol-cytochrome c reductase complex III subunit VII)
- RPL27A (ribosomal protein L27a)
- GSTP1 (glutathione S-transferase pi 1)
- F3 (coagulation factor III, tissue factor)
- RPL5 (ribosomal protein L5)
- KLK10 (kallikrein related peptidase 10)
- LOC102724023 (glutamine amidotransferase class 1 domain containing 3B)
- SERPINB1 (serpin family B member 1)
- RPL38 (ribosomal protein L38)
- CCND1 (cyclin D1)
- MYL12B (myosin light chain 12B)
- RPL15 (ribosomal protein L15)
- RPL4 (ribosomal protein L4)
- PRSS3 (serine protease 3)
- RPS20 (ribosomal protein S20)
- IGFBP4 (insulin like growth factor binding protein 4)
- RPL19 (ribosomal protein L19)
- GNAS (GNAS complex locus)
